Bimatoprost
Homo sapiens, Enrichr library LINCS L1000 Chem Pert Consensus Sigs

Set type: genes differentially expressed after treatment with a drug or compound
Resource: https://maayanlab.cloud/sigcom-lincs/#/Download

Up-regulated or higher (246):
RAB5IF, PIP4K2B, ALG8, YWHAH, MRPL3, TSPAN5, RGCC, CD200, NLK, PLEKHF2, PRMT1, PDLIM2, RRS1, RABAC1, MRPS12, KLK11, TACSTD2, CHST1, LAPTM4B, TGFB1, CD27, LSM5, IFITM3, ASPH, LRP5,
MREG, RBM38, TENT5A, PIP5K1A, CD99, FKBP1A, HMG20B, FAM3C, CFH, UBAC1, ADNP, MARCKS, INSIG2, TFRC, CD59, CEACAM5, ACAT2, IKZF1, LOX, ZNF586, FHOD3, HSPA8, CCT6A, CD55, CAB39,
CDK6, UQCRFS1, TUBA4A, NELFB, FLNA, MUC16, SOCS2, AQP3, SNAP25, TMEM126B, CEACAM1, COL4A5, DNMT3A, TMEM45A, HACD3, TSPO, IFITM2, UBE2M, SELENOP, EAPP, MDFIC, EIF5A, AAMDC, NR4A2, ILF2,
SPEN, E2F2, MAP7, LXN, GPM6A, INSM1, HOXB6, HSD17B11, IGFBP2, BCLAF1, KIDINS220, SET, HACD2, TOR4A, CAPRIN1, MSX1, SPON1, CXCL9, MPDU1, G3BP1, ACTR2, LPAR6, ABLIM1, LUM, GBP1,
SLC1A4, PGK1, RFTN1, CRTC3, SON, PAEP, TM4SF1, RARRES1, PDGFRL, TNFAIP3, KRT17, CLDN10, TBXA2R, EXT1, DDX3X, CHST2, KCNN1, KLK10, CLNS1A, ACTR3, PIN1, OAZ1, COL4A6, STC1, MRPS28,
RPS4Y1, LAMB3, MUC1, IDH1, GTF3C4, MFAP5, TSPAN4, NPDC1, ASCL1, GTPBP8, CHGA, EEF1A2, TUBB2A, OSBPL3, ESRP1, MPO, YME1L1, SOD2, NOTCH1, S100A2, S100A7, CRABP2, IL6R, MRPS2, UCP2,
MNT, DGKZ, PI3, TUBB4B, JAG1, CCN5, CST3, CCNA2, MAL, MRPL12, THAP12, CXCL1, HNRNPH3, PTBP1, RAD23B, FOSB, TLE5, TMEM147, UGP2, PPP1R15A, DAP, CHAC1, BCL11A, PLAC8, KDELR1,
LY96, CLTB, MFGE8, TRAM1, TPM4, LCN2, GNG11, IDO1, PAFAH1B1, TMEM123, CA2, YBX3, NXT1, CHL1, VPS72, MAP3K5, CP, TBCB, TOP2B, FOXO1, RUNX1, TCIM, FGG, GAS1, RNF139,
KDM3A, E2F5, PLAU, RNF167, HOXB2, KCNK3, CRK, UBE2S, EPHA1, KLK8, FOLR1, APBB2, EFNA1, UBE2NL, EHF, SMAD1, OLFM1, LCK, CPE, RAB38, MSMB, TXNDC9, HNMT, GYPC, APLP2,
SEC16A, CCNB2, UBP1, SLC75A1, PPP2R3C, TSPAN8, POLR2I, XPO1, CEBPD, PUM2, CDC25B, LIMA1, SST, ADGRE5, SRSF1, BTBD3, MTDH, ZBTB16, HPGD, C4BPA, GIMAP6

Down-regulated or lower (246):
SERPINA1, TMT1A, ADRB2, ANKRD11, RBPJ, RBP1, TSPAN13, TM4SF4, PLSCR4, SQOR, CST1, TIMP3, HMGCS2, LAMB1, HSPA6, ZBTB18, ENPP1, SCUBE2, FEZ1, SOBP, HCK, DIRAS3, RAB29, TFF3, GALNT11,
BLNK, TCTN2, TLR4, BHLHE41, FKBP11, SAP30BP, HOXC10, PPIB, HOXC6, PENK, OPHN1, IFI44L, BEX1, AQP9, APOD, ADCY9, FGF13, ENPP2, THBS4, TNF, SV2C, HSPA2, ACAA2, APOLD1, LPL,
NUP85, PPARG, SSX1, DDAH2, MT1X, ANXA5, TPSAB1, BANK1, NLRP2, CHI3L1, STARD13, RHOB, MYLK, CTBS, PFKL, SAMD4A, CYP1A1, CES1, PRPF4, MAST2, DKK1, CRYAB, GFPT2, VAV3, BCHE,
DAXX, RHOC, MAGEA4, OAS1, RPL39L, DRC9, ITGA4, CAPN2, MT1M, CNPY3, TYROBP, PPM1A, CTNNBL1, MOXD1, TGFBR3, GNAI1, FXYD2, HMOX1, RGL2, PHLDA1, WASHC3, ITGBL1, NKX3-1, TPSB2, IL17RB,
DIPK1A, MAMLD1, DOK5, PLEKHB1, IFI6, ALDH2, PECR, WWOX, NR0B1, RHBDF2, LRP4, CYP1B1, CCN6, MLF1, ENAH, ZFP36L1, FHL1, RBM47, PDGFA, ZNF423, TSPAN7, BACE1, HERC5, SRGN, ABCC5,
ADIRF, GPRC5B, MELK, PEBP1, TIAM1, ADGRG2, DDIT3, ANXA2, ID4, DNAJB1, COBL, PEG3, CDC14B, VEGFA, ABHD4, SYT1, NEBL, SEC14L2, TRAPPC3, SHTN1, EPHB2, TIMM9, SYNM, SOHLH2, GAREM1,
CHRNA3, INHBA, TWIST1, SULT1C2, CYP2C9, SCG5, RNF43, SCD5, RNF128, GSTZ1, MMP19, NR2F2, PTCH1, LGALS1, ELOVL5, PCCA, MAPKAPK5, SLC12A2, SCGB2A2, PTPRD, CCL4, TBC1D9, GEM, FASN, IFIT1,
NFATC3, GATA2, NUDT11, PLPPR1, MATN2, DYNC1LI2, CCL5, PLAAT3, ADAT1, C2CD5, AHR, SERPINE2, NUTF2, CAPN6, ABCA3, MXRA7, GPX2, SASH1, MT1F, DIXDC1, CNOT4, CCR1, CFI, STIMATE, ACOT9,
HMGCS1, LPXN, PGAM1, KCNJ15, CD8A, GLIPR1, EGR1, COLEC12, AMACR, ACOX1, CDH17, GLO1, MFAP3L, MT1H, SPOCK1, IFI30, MX2, CLMN, DNAJB4, TJP2, IPO13, NELFE, MOK, RAB40B, GABARAPL1,
ABHD6, GALNT10, MX1, VEGFC, ABAT, MGP, NR3C1, PSD3, SPP1, WIF1, PLIN2, C5AR1, NCF2, TNIK, JARID2, ALDH1A3, MID1, KCNJ16, GPM6B, ISLR, CX3CR1
